# SA-97259

Organism: Homo sapiens
Source: Enrichr library LINCS L1000 Chem Pert Consensus Sigs
Set type: genes differentially expressed after treatment with a drug or compound
Resource: https://maayanlab.cloud/sigcom-lincs/#/Download

Up-regulated or higher (248):
HOXC10, CSF1R, MGP, ZHX2, ERG28, PDZK1, CYP26B1, PROM1, PRR11, CAST, MPZL2, COL4A2, FXYD2, TPPP3, MAOB, TIMP3, NSDHL, ADAMDEC1, MIA, QPCT, HLA-DQA1, CCR1, KRT6A, SOBP, AQP3,
ZNF185, KRT15, CXCL1, MMP7, PLA2G7, TOX3, NMU, PLCB1, EML3, RETREG1, PLPP3, ITGA5, HOXC6, GABRP, INSIG1, MCOLN1, BID, DSG3, F13A1, SREBF1, SLC25A1, CCL19, SERPINB4, ABLIM1, SMARCA4,
OSR2, SERPINA5, HMG20B, CD8A, BCAS1, SOX9, EPHA3, MKNK1, RFX5, SERPINA1, TNFRSF11B, MS4A6A, ARG2, SLC11A2, CHN2, COL9A3, FOXN3, HNMT, HMGCS1, TFF3, FN1, THBS4, MAN1A1, NPIPB3, CDC25B,
ALDH1A1, NPL, ACAT2, LTBR, SERPINB3, FUCA1, PAK6, APOD, TNC, CRYBG1, MTUS1, SPOCK1, TXNIP, KRT14, FADS3, COL6A3, EPS8, LCK, ARHGEF3, UGT2B28, LUM, S100P, PENK, BCR, MEOX2,
IRF6, MICALL2, KDELR3, LYZ, CD3D, FADS1, RBPJ, SPEN, BEX1, CARD10, ZFHX4, EIF3A, GMDS, AUTS2, LSS, HLA-B, DLD, CD14, TPD52L1, MBNL1, DCLK1, COBLL1, IDH2, MSMO1, LIPG,
MSMB, SC5D, CDS1, TLR4, LYPD3, CD209, FGF13, DSP, FGL2, FAM13A, NR2F2, DNAJC12, KRT5, RAPGEF5, ACVR1B, DHCR7, CST3, UCP2, SELE, DHCR24, MOCOS, S100A7, MYO1D, DLK1, ENPP1,
EPB41L3, LRRC31, USP13, A2M, CXCL12, SERPINB5, CHST15, MAGED1, RET, REG1B, PLD3, MLXIP, FADS2, WWP2, PEG3, TLR2, ABCB1, SORBS2, MUC5B, GLUL, NTRK2, NCK1, SERPINA3, S100A14, TFF1,
IGFBP5, ENO2, SHTN1, RASSF4, PLA2G2A, CBLB, GSN, TBX3, GRB7, SQLE, MAFB, ALDH1A2, SCD, BPHL, LTB, CLU, PRUNE2, LPIN1, PRELP, MAF, PITX1, CPE, VNN1, CD9, REEP1,
TRPS1, SOD2, TRIM29, ABAT, COL15A1, SLC12A2, SYNM, TMEM176B, CSTA, IL17RB, SDC2, CHMP4A, RAMP1, ATF5, NKX3-1, TGFA, SYT1, PACSIN2, PRKAR2B, GATM, FMOD, GNAI2, ATP8B1, SLCO3A1, MAB21L2,
BMP7, RELB, CPVL, VCAM1, HSD17B7, SFRP1, ALDH9A1, SMTN, CDKN2C, ADAMTS1, CST4, C2, SREBF2, CEACAM5, PMEPA1, KCNJ2, C1S, HOMER2, NEFM, MAP7, COG5, HEBP2, PERP

Down-regulated or lower (250):
ABCA8, ABCG2, ADAM9, ADCY7, ADH1B, ALG8, ALOX5AP, ALPP, ANOS1, ANXA3, AP2B1, AP3M2, APOBEC3G, AREG, ARG1, ARMCX2, ARPC1A, ATF3, BAALC, BABAM1, BASP1, BMP2, BPGM, BST2, BTG3,
CA12, CA4, CCNA1, CD55, CDK5R1, CEACAM8, CFLAR, CHEK1, CHL1, CLC, CNIH4, CNN2, COL5A1, COL5A2, CSRP1, CTTN, CUTA, CYBRD1, CYP4B1, DCK, DDX60, DEFA4, DNAJA1, DNTTIP2, DUSP5,
DYNC1I2, DYRK3, EFEMP1, EFHC1, EIF2S3, EIF5, ELANE, ENC1, EREG, EYA2, F2RL1, F3, FAM107A, FBXO11, FCN3, FEZ1, FJX1, FOLR1, FOSB, FOXO1, FZD5, G0S2, GALNT10, GALNT3, GBP1,
GCLM, GFAP, GGH, GLIPR1, GLO1, GNG11, GOLM1, GPRC5A, GRP, GSTP1, HAT1, HDAC9, HERC5, HOPX, HP, HSDL2, HSPH1, HTRA1, ICAM1, IER2, IER5, IFI27, IFI35, IFI44L, IFITM1,
IKZF1, IL7R, INHBB, IRF7, ITFG1, ITGA4, JCHAIN, JPT1, KLF10, KLF9, KRT7, LAMC1, LAPTM4B, LBH, LCN2, LCP1, LOX, LOXL2, LRRC17, LRRC40, LY96, LYPD1, LYPLA1, MAP3K8, MAPK6,
MCFD2, MDFIC, MDK, MECOM, MFAP2, MICAL2, MLC1, MNAT1, MRPS2, MT1E, MT1H, MT1HL1, MT2A, MYH10, MZB1, NCALD, NEK3, NLRP2, NQO1, NR2F1, NR2F6, NUDT15, NUDT21, NUP85, OLR1,
OXTR, PAEP, PAICS, PCNA, PEG10, PFKFB3, PGC, PIM1, PLIN2, PLK1, PLS3, PMS1, PNOC, PODXL, PPP2R5E, PPP3CB, PRDX4, PRG2, PRKCI, PRTN3, PTGIS, PTX3, PVALB, RAB5IF, RALB,
RAPGEF2, RASA1, RBP1, RCN1, RECK, RESF1, RFC2, RGS20, RGS4, SAMSN1, SCGB2A1, SCGB2A2, SELENBP1, SEMA3C, SERPINH1, SFRP4, SFTPA2, SFTPB, SFTPC, SFTPD, SIK1, SIRT3, SLC16A5, SLC25A12, SLC25A24,
SLC2A5, SLC30A1, SLC35F2, SLC7A11, SLFN12, SLPI, SMARCAL1, SMCHD1, SNCA, SNRPE, SOX17, SPON1, SPRY2, SRBD1, SRR, SST, STUB1, SUPV3L1, SYT11, TAGLN, TBXA2R, TCIM, TGIF1, TICAM1, TMED5,
TNFSF4, TNNC1, TNNT1, TOB1, TPM4, TRIM22, TRIM5, TSPAN5, TUBA4A, TXNDC9, UBE2E1, UBE2E3, UBE3C, UCHL1, UFM1, UGCG, VAMP5, VBP1, WT1, XAF1, YME1L1, ZBTB10, ZEB1, ZFPM2, ZNF586
